NFE2L2 KNOCKOUT FEMALE MOUSE GSE867 CREEDSID GENE 1363 DOWN
Mus musculus (genes given as human orthologs), ChEA3 benchmark signatures

Content: genes that go down after a single transcription factor is knocked out, knocked down or overexpressed (GEO study)

Genes (107):
TSKU, ALDOB, SAA2, GSTM3, LAMP1, HRG, ALDH1A1, ATP6V0E2, MARCO, GSTM1, CYB5A, SCP2, GSTA3, ITM2B, B2M, IFI27, CREG1, CLU, AKR1A1, CHPT1, MGST1, GCDH, ACP5, PGRMC1, HP,
GSTP1, LCN2, HSD3B2, SERPING1, ID2, SAA3P, CYP7B1, ALAS1, TEF, UBC, NFKBIA, USP2, H2BC4, PLK3, NR1H4, MPEG1, FABP1, APOE, AOX1, CXCL1, ALAS2, SLC25A47, ALDH7A1, LGALS1, MAN2A1,
FMO5, DIO1, UBD, EPHX1, CXCL13, NFE2L2, C4BPA, PARK7, REEP6, EPHX2, COX6A1, CYP1A2, ALB, UQCRC2, PDXK, SERPINA12, HSD17B10, ABCC3, ORM2, TMEM176B, CTSZ, CYP2E1, APOB, G0S2, CSTB,
KNG1, LY6E, SLC25A19, TDO2, APOC1, TMEM176A, GDPD3, TMEM205, PIGR, AMBP, SLC22A1, GRINA, PHYH, UOX, DNAAF10, ACAA2, COMT, HPX, ALDH2, GC, PLIN2, AZGP1, ENPP2, UGDH, APOA1,
C9, PHLDA1, SELENBP1, GNAS, ABCG2, RNASE4, ETFBKMT
